CRCGN016_MCF10A.TP53.M_24H:F02
Homo sapiens, Harmonizome dataset Carcinogenome Chemical Perturbation Carcinogenicity Signatures

hc blue no. 2 33.66 um perturbation at 24 h in MCF10A.TP53.M (Carcinogenome)

Set type: small molecule perturbation
Association: gene-small molecule perturbation associations by differential expression of gene following small molecule perturbation
Measurement: gene expression by L1000 assay

Increased expression (13):
ABCF1, HMOX1, ACAA1, SATB1, HBA1, ADAM10, TLR4, RPL39L, MYO5A, LILRA6, TMEM39B, TLN1, PHKA1

Decreased expression (11):
UBE3C CCNB1 DNAJA3 KIF14 OXA1L GRN TARBP1 CAPN2 XPO7 TENT2 USP6
